Set: MGS1119 Murine E13 tongue Smad4 mutant v WT GSE35357
Species: Mus musculus
Database: Enrichr library SysMyo Muscle Gene Sets
Study: GSE35357
Set type: genes differentially expressed in disease samples or models against controls
Resource: http://sys-myo.rhcloud.com/

Up-regulated or higher (214):
1110002E22Rik, 4930512H18Rik, Ablim3, Ache, Acta1, Actn2, Adcy1, Adgrg6, Adss1, Afap1l1, Ak1, Aldh1l2, Alpk3, Ampd1, Ampd3, Ank1, Ankrd1, Apobec2, Arhgef6, Arl6ip5, Arpp21, Art1, Art5, Asb2, Atp2a1,
Baiap2l1, Cacna1s, Card10, Casq2, Cav3, Cbfa2t3, Ccdc141, Cdc42ep1, Cdh17, Cdkn1a, Cfl2, Chn1, Chrna1, Chrnb1, Clstn2, Col19a1, Col22a1, Cox8b, Cryab, Crym, Csdc2, Cxxc5, Cyp46a1, Dag1, Dbh,
Ddn, Dync1i1, Ehbp1l1, Eif4ebp1, Epb41l4b, Erbb3, Exoc6, Eya2, Fam78a, Fgf4, Fgf6, Fgfr4, Fhad1, Fhl2, Fhod3, Fitm1, Fjx1, Fndc5, Frmpd1, Fzd9, Gamt, Gfra1, Gm11451, Grip2, Gsn,
Gstcd, Hbegf, Heyl, Hrc, Hsp25-ps1, Hspb2, Hspb3, Htra2, Iffo1, Igf1r, Igf2os, Igfbp3, Il17b, Ilk, Inha, Itga7, Itgb1bp2, Josd2, Jsrp1, Kcnk13, Klhl40, Klhl41, Ky, Ldb3, Lmcd1,
Lmod3, Loxl2, Lrrc38, Lrrn1, Lsp1, Macrod1, Maff, Mapk12, Mb, Mcu, Megf10, Mospd1, Mrln, Mustn1, Mybph, Myf5, Myh3, Myh8, Myl12a, Myl4, Myl9, Mylpf, Myom2, Myom3, Myot,
Myoz1, Myoz2, Mypn, N4bp3, Nav3, Nes, Niban1, Npnt, Nrap, Pamr1, Parm1, Pax7, Pbxip1, Pdk4, Pdlim3, Pdlim7, Pepd, Pgam2, Plce1, Plxna2, Pnma8b, Ppfia4, Prkaca, Prr32, Prune1,
Ptp4a3, Ptpn21, Ptx3, Pygm, Rab3b, Rapsn, Reep1, Rhoq, Sag, Rsph10b, Rtn2, Ryr1, Samd4, Septin4, Sgca, Sgcg, Sh2d3c, Sh3bgr, Slc24a3, Slc44a3, Sln, Smc6, Smpx, Smtnl2, Spry1,
Spry2, Spsb1, Spsb4, Srl, Srpk3, Stac3, Stc1, Styxl2, Syne1, Synpo2l, Tagln, Tbx15, Tcap, Tceal1, Tcf15, Tead4, Tecrl, Thbd, Tm6sf1, Tmem182, Tmem38a, Tmod1, Tnnc1, Tnnc2, Tnni1,
Tnnt2, Tnnt3, Tppp3, Traf3ip3, Trdn, Trim54, Trim63, Tubb6, Txlnb, Unc45b, Usp2, Vwce, Zfp568, Zyx
